# IKZF3 MUT MOUSE GSE12356 CREEDSID GENE 599 UP

Organism: Mus musculus (genes given as human orthologs)
Source: ChEA3 benchmark signatures
Content: genes that go up after a single transcription factor is knocked out, knocked down or overexpressed (GEO study)

Genes (219):
ACSL5, ADGRE5, ADNP, ADSS1, AHSP, AKAP12, AKIRIN1, ANKRD13A, ANXA1, APBB1, ARHGEF1, ARID1A, ARID3A, ARPC3, ATP13A2, ATP1B1, ATP1B3, ATP2A3, ATP5F1A, ATP5MC3, ATP6AP1, ATP6V0C, ATXN7L3, B4GALT1, BACH2,
BLNK, BTG2, C1QBP, CAMP, CAPZA2, CASP2, CBFB, CBX4, CCNI, CD19, CD37, CD52, CD72, CD93, CDC42EP3, CLEC16A, CPNE1, CPSF7, CSDE1, CST3, CTSB, CTSE, CTSG, CXXC5, CYTIP,
DDAH2, DNAJC8, DOCK2, DOK3, DPF2, EDEM3, EEF1A1, EEF1G, EEF2, EIF3F, ELANE, FAM3C, FBXL20, FCGR2B, FES, FTH1, FZD9, GCLC, GLCCI1, GNAS, GPAM, GPR155, GRN, HECTD1, HNRNPUL1,
HSD17B11, IGLL1, IL7R, IMPDH1, INPP5D, INPP5K, IQGAP1, IRAG2, ISCU, ITM2B, ITM2C, ITPKB, JCHAIN, KANSL2, KDM3B, KMT2A, LAMP1, LAPTM4A, LAPTM5, LCN2, LGALS1, LGR5, LMO2, LMO4, LRP10,
LSP1, LTF, LYL1, LYN, MAN2C1, MAPK1, MORF4L1, MPO, MRPL37, MSRA, MYCBP2, NFKB1, NNT, NOP53, NOTCH1, NR1I4, NR2F6, NRROS, NUP210, OAS2, OAZ1, PABPC1, PAFAH1B3, PDE2A, PFN1,
PGLS, PGLYRP1, PICALM, PIM2, PIP5K1C, PLAC8, PLCG2, PLD4, POLM, PPP1R18, PPT1, PREP, PRMT1, PRTN3, PSAP, PSME4, PTMA, PTPN6, RACK1, RAMP1, RB1, RCSD1, RHOQ, RILPL2, RIPOR2,
RNF111, RPL15, RPL23, RPL27A, RPL28, RPL38, RPL6, RPL7A, RPS23, RPS3, RSPH9, RUVBL2, S100A8, S100A9, SBK1, SCAP, SELENOP, SELENOW, SELPLG, SERPINF1, SF3A2, SH2D3C, SIPA1L2, SIT1, SKIL,
SLAMF9, SLC12A6, SLC25A3, SLC66A3, SRP14, SRRM2, SRSF4, SRSF5, ST6GAL1, STAMBPL1, STK10, SYVN1, TFG, TGFB1, TIFA, TMA7, TMBIM6, TMEM229B, TMPRSS3, TNFRSF13B, TNFRSF19, TNKS2, TPD52, TPT1, TRAM1,
TRIB2, TRIM11, TRIM25, TSPAN14, U2AF1, UBA52, UBE2A, UCP2, UNC93B1, UQCRB, VPREB1, VPREB3, VPS26A, WASF2, WDR81, XIST, YPEL3, YWHAZ, ZRANB2
